CPC006 U937 6H-BRD-A36630025-0.35
Homo sapiens, Enrichr library LINCS L1000 Chem Pert

Set type: genes differentially expressed after treatment with a drug or compound
Resource: https://clue.io/

Up-regulated or higher (91):
- CRX (cone-rod homeobox)
- IGFBP1 (insulin like growth factor binding protein 1)
- KNG1 (kininogen 1)
- FBXL12 (F-box and leucine rich repeat protein 12)
- EIF1AX (eukaryotic translation initiation factor 1A X-linked)
- CPNE6 (copine 6)
- CXCR4 (C-X-C motif chemokine receptor 4)
- DPT (dermatopontin)
- COIL (coilin)
- SNHG32 (small nucleolar RNA host gene 32)
- CCKBR (cholecystokinin B receptor)
- DBP (D-box binding PAR bZIP transcription factor)
- FAM149B1 (family with sequence similarity 149 member B1)
- C6orf62 (chromosome 6 open reading frame 62)
- FOXC2 (forkhead box C2)
- ANKEF1 (ankyrin repeat and EF-hand domain containing 1)
- SMC1A (structural maintenance of chromosomes 1A)
- USP1 (ubiquitin specific peptidase 1)
- C11orf71 (chromosome 11 open reading frame 71)
- ARID5B (AT-rich interaction domain 5B)
- CTSB (cathepsin B)
- DARS1 (aspartyl-tRNA synthetase 1)
- ALDH7A1 (aldehyde dehydrogenase 7 family member A1)
- CCND3 (cyclin D3)
- APOE (apolipoprotein E)
- AMDHD2 (amidohydrolase domain containing 2)
- ADH5 (alcohol dehydrogenase 5 (class III), chi polypeptide)
- PPP1CA (protein phosphatase 1 catalytic subunit alpha)
- ANKRA2 (ankyrin repeat family A member 2)
- ALG12 (ALG12 alpha-1,6-mannosyltransferase)
- CAPG (capping actin protein, gelsolin like)
- CACNA1I (calcium voltage-gated channel subunit alpha1 I)
- COPZ2 (coat protein complex I subunit zeta 2)
- KIF14 (kinesin family member 14)
- CMA1 (chymase 1)
- DGUOK (deoxyguanosine kinase)
- DHRS12 (dehydrogenase/reductase 12)
- CPOX (coproporphyrinogen oxidase)
- XPO7 (exportin 7)
- HOMER2 (homer scaffold protein 2)
- NUDT9 (nudix hydrolase 9)
- ADCYAP1 (adenylate cyclase activating polypeptide 1)
- ATP5MJ (ATP synthase membrane subunit j)
- CFH (complement factor H)
- PTK2 (protein tyrosine kinase 2)
- ELAC2 (elaC ribonuclease Z 2)
- ZNF473 (zinc finger protein 473)
- CDK18 (cyclin dependent kinase 18)
- ENDOU (endonuclease, poly(U) specific)
- CDC40 (cell division cycle 40)
- PYY (peptide YY)
- BTN2A2 (butyrophilin subfamily 2 member A2)
- IFT122 (intraflagellar transport 122)
- ITGA4 (integrin subunit alpha 4)
- GNAI3 (G protein subunit alpha i3)
- NPHP4 (nephrocystin 4)
- AP2S1 (adaptor related protein complex 2 subunit sigma 1)
- FOXG1 (forkhead box G1)
- TAF4 (TATA-box binding protein associated factor 4)
- DENND2D (DENN domain containing 2D)
- MPZL1 (myelin protein zero like 1)
- CCZ1 (CCZ1 vacuolar protein trafficking and biogenesis associated)
- DPM2 (dolichyl-phosphate mannosyltransferase subunit 2, regulatory)
- APOM (apolipoprotein M)
- FKSG49 (hepatocellular carcinoma-associated antigen HCA25b)
- JMJD7 (jumonji domain containing 7)
- PKP3 (plakophilin 3)
- UBQLN2 (ubiquilin 2)
- FOLH1 (folate hydrolase 1)
- HERC6 (HECT and RLD domain containing E3 ubiquitin protein ligase family member 6)
- TUBB6 (tubulin beta 6 class V)
- JPT2 (Jupiter microtubule associated homolog 2)
- ASGR1 (asialoglycoprotein receptor 1)
- ART1 (ADP-ribosyltransferase 1)
- PSME2 (proteasome activator subunit 2)
- AQP1 (aquaporin 1 (Colton blood group))
- DBT (dihydrolipoamide branched chain transacylase E2)
- ANO10 (anoctamin 10)
- PRCP (prolylcarboxypeptidase)
- UBE2C (ubiquitin conjugating enzyme E2 C)
- CARMIL1 (capping protein regulator and myosin 1 linker 1)
- AASS (aminoadipate-semialdehyde synthase)
- KDM3A (lysine demethylase 3A)
- CCR9 (C-C motif chemokine receptor 9)
- APOO (apolipoprotein O)
- ESR1 (estrogen receptor 1)
- CYLD (CYLD lysine 63 deubiquitinase)
- LILRB3 (leukocyte immunoglobulin like receptor B3)
- CA3 (carbonic anhydrase 3)
- DPAGT1 (dolichyl-phosphate N-acetylglucosaminephosphotransferase 1)
- ZNF430 (zinc finger protein 430)

Down-regulated or lower (160):
ABCC8, ACOX3, ACTG1, ACTN2, ACTR5, ACVRL1, ADK, ADRB3, ADSS2, AGK, ALMS1, ANK1, AOAH, ARHGAP33, ARHGAP35, ARID5A, ASB4, ASB8, ASB9, ASPH, ATP2C1, ATP5MJ, ATP5PB, ATP6V0E1, ATP7A,
ATXN10, B4GALT7, BCAN, BCKDK, BCL10, BIRC5, BNC2, BRAP, BTN3A1, CA12, CALB2, CAMSAP1, CASP1, CASP6, CCDC25, CCDC33, CCHCR1, CCND2, CCR1, CD68, CD7, CD82, CD84, CDC42, CDKN2A-AS1,
CDYL, CENPE, CEP72, CES1, CHRD, CLTB, COG7, COL19A1, COL1A1, COL4A3, COMP, COX5B, CPPED1, CRHR1, CSNK1E, CTSG, CTTN, CX3CR1, CYB5R1, DAXX, DCT, DDX27, DEFB1, DOCK6, DPF2,
DZIP1, EDA, EDA2R, EGFR, EGR1, EIF2B3, ERN1, ERN2, ETFB, FAM13A, FGFR2, FHL2, FOXF1, GABRR2, GDPD5, GJB3, GJB5, GM2A, GPX1, GUK1, HBB, HIRA, HMG20B, ICMT, IQCH,
ISYNA1, ITGA8, ITIH4, ITSN1, KCNF1, KLHL26, KRTAP2-4, LAMP5, LCOR, LDB3, LOC100499177, MACF1, MBD2, MBNL1, MLNR, NET1, NPEPL1, NPHS2, NR3C1, NRAS, NREP, OGFOD1, OTOF, PDHX, PIP4K2B,
PKLR, PLK1, POU2F1, PPARG, PPID, PPP1R14B, PPP1R15A, PPP1R16B, PPP2R5E, PRB1, PRKCI, PRUNE1, PTH, QTGAL, RAI14, RBMS1, REEP4, RFPL2, RGS5, RPA1, RPL18, RREB1, SERPINB13, SLC30A10, SLC38A6,
SOX11, TFDP1, TSLIG2, TSR3, UTP25, VAT1, WASHC3, WNT6, WNT7A, WSB2
